BRD-A68009927_-666_A375_6.0_h_10.0_um
Homo sapiens, Harmonizome dataset LINCS L1000 CMAP Signatures of Differentially Expressed Genes for Small Molecules

Set type: small molecule perturbation
Association: gene-small molecule associations by differential expression of gene following small molecule perturbation
Measurement: gene expression by L1000 assay

Increased expression (114):
1060P11.3, ACKR3, ADA2, ADD3, ADGRF5, AEBP1, ALCAM, ALOX5, ANXA4, APP, AQP1, ATP2B4, BAG6, BLNK, BSG, BTG3, CA2, CASP1, CD47, CDH1, CELSR1, CEP15, CFB, CILP, CKB,
CLIC4, CLIC5, COBLL1, COL11A1, COL1A2, COL3A1, COL6A1, CPA3, CPM, CSF2RB, CTSZ, CXADR, CYP4B1, DDX60, DHCR24, DKK3, DOK5, DPYSL3, EFHD1, EGFL6, EML1, ESRP1, FLT1, FOXF1, GAS6,
GLO1, GPM6A, GUCY1A1, GULP1, HLA-DQA1, HLA-DQB1, IDH2, IDO1, IFITM3, IFT57, IGFBP2, IL1R1, INA, ITGA4, JCAD, KCNJ2, LRRC15, LRRC17, LTB, LTBP1, LUM, MAOA, MBOAT2, MT1F, NEBL,
NRP1, OLFM4, P4HA1, PBX1, PBX3, PDGFRA, PEA15, PERP, PFKL, PLVAP, PRKAR2B, PRKCI, PRSS16, PTGS1, PTPRO, PTTG1IP, RARRES2, RETREG1, RGCC, S100A8, SCNN1A, SCUBE2, SDC2, SELENBP1, SEMA3C,
SH3YL1, STC1, SULF1, TFPI2, THY1, TIMP3, TMSB15A, TNNC1, TNS1, TSPAN7, UGP2, VASH1, VPS52, VTCN1

Decreased expression (234):
ADO, GATA3, IGFBP4, ISG20L2, SCAF8, TUFT1, TBP, CEBPB, SMG8, SAV1, TFF3, AKR1C3, RAB9A, TBX3, PNMA1, KLK11, PPIF, KLF4, ZBTB35, GOLGA8A, PTHLH, SERPINB2, VEZF1, SLC30A1, WIPF2,
DNAJB1, NOTCH2NLA, IMP3, UGCG, RBM15, TENT5A, HOXA10, RPP38, COA1, TLE1, POLR1D, TESC, CHD1, TAF1D, SEPHS2, PTRH2, NUP62, NKX3-1, GDF15, NCK1, MAPK6, ETV5, RNF111, KAT6A, MAT2A,
RNF19B, TNC, CYP1B1, ZNF263, DHRS2, NUP98, SNAPC1, DUSP7, TSC22D2, ARID4B, KRT17, CRK, TBPL1, FOXJ3, SOX9, RHOF, KDM2A, ZC3HAV1, SMOX, TOB2, RARRES1, NTRK2, MID1, DUSP14, SRC,
H2AC25, S100A6, ACBD3, SLC25A44, IRS2, SERPINB5, FASTKD5, CDC25A, MARCKSL1, SCML1, BAMBI, SPRY2, PARP2, AKAP12, EED, SPATA2, SLC19A2, EXOSC4, KHDC4, NXT1, TOB1, PTX3, MED17, ENC1, BAG5,
HSF2, RBM7, ARHGAP12, FOXO3, HMOX1, PIK3R1, FAM53C, CXCL12, USP1, BRPF1, WSB1, MLLT11, ABCF3, TFAP2B, KANK1, SACS, NRIP1, TFF1, KRT7, CXCL1, ZCCHC8, PATZ1, INTS6, DDIT4, RIN2,
HSPA6, CHSY1, ZNF267, TFB2M, KRT14, TIPARP, SETD5, HOXC6, CHERP, YTHDF1, DUSP4, PHLDA1, ADRB2, MCL1, RNMT, PRDM2, BASP1, DBF4, FOXC1, NIBAN1, IER5, POLG2, DUSP5, PMP22, SEC24A,
WEE1, RIT1, WDR82, SRSF11, NRN1, PRKCA, CDCA4, TBL1X, CCNF, SMAD7, TM4SF1, MED13, CDKN2AIP, TCN1, CAPN6, DUSP6, SNAI2, PDGFA, HOMER1, RGS2, NOAZFP, CDK7, COIL, GSDME, CNOT4,
SERTAD2, SLC33A1, FOLR1, ARL4A, IGF2BP3, ABL1, DCLK1, HSPH1, N4BP2L2, CDR2, TNPO1, WAC, IER3, FHL2, TIMM9, HSPA1A, DKK1, HMGCS1, TGFBR2, SUV39H1, EGR3, ADM, PHF20, KLHL21, ADNP,
PNISR, COCH, CCNA2, RUNX3, SLC22A3, SF1, KEAP1, AMD1, CDC42EP4, JMJD6, SECISBP2L, FOSL1, MTF2, LUC7L3, RRP8, NFKBIA, THUMPD1, SRGN, IER2, NET1, TLE3, PHLDA2, SAP30, S100P, FZD7,
HEXIM1, NFIB, HSPA8, SMAD3, DDX28, MARCKS, TXLNA, BLCAP, MAFF
